Silenced gene: METTL25B
Species: Homo sapiens
Database: CM4AI KOLF21J CRISPRi Gene Perturbation Atlas, Harmonizome

Up-regulated genes (231):
SH3TC2, CCDC78, GPRC5D, NELL1, CABP4, FASN, CACNA1A, MNX1, ARMC5, NEXN, POTEF, LOC124900192, PLEKHG4, ZMYND15, HEPHL1, CSNK2A3, FIBCD1, MBOAT4, PNPLA1, SLC5A8, PKM, PHKB, RGPD4, F2RL3, PDE6A,
IL17B, ABCC3, SMIM41, BAALC, NRROS, CAPS, CCR9, IL1R1, MYH2, NOS3, H2BC8, PERM1, HSPA1L, NLGN1, OLFM3, PTPRB, MSANTD7, PLEKHO2, POLI, CAPN9, PRAP1, FHIT, KRTAP13-4, CDK19, SH2D7,
OCSTAMP, GABRR2, ARG1, FAM222A, RASGRF1, HSD17B1, BAAT, ESAM, SLC4A1, METTL14, VSIG8, IZUMO3, NHLH1, HOXC13, ABCB1, PCDHB12, FAABTP, DRICH1, LRRC26, CCDC177, ADH1A, TMPPE, ACSL6, SPON2, HTR1B,
MBLAC1, NWD1, KCNC2, PNPLA8, PTH1R, BPIFB3, GPRASP1, TEX19, CXCL13, VPS35L, HCRT, IRX4, HAL, DIRAS2, IL10RA, PGCKA1, ZNF749, ADRB2, MAB21L1, DEGS2, ANXA13, CXorf58, HAPSTR2, DRG1, SLC34A1,
INSL6, SMTNL2, SLC51B, ARID3A, TMEM79, NR4A2, CARNS1, RASA3, CAPSL, ALLC, C1orf116, TMEM245, KCNJ4, ELAPOR2, PDYN, ADGRG3, CXCR4, LIPG, SPACA9, DYNC2H1, PEAR1, GPX6, ZFAT, POLA2, SLC22A31,
PCDHA5, SUSD2, WFDC10A, ATF6, MYEF2, CCN1, VCX3A, PNPLA6, SLC25A41, NOTCH2NLR, PDK1, SLC28A2, RAG2, NPSR1, EXTL1, F7, ARMH4, C10orf105, RIBC1, FCER1G, CIROP, FAM161B, DCSTAMP, PDC, PSCA,
ACADM, KCND1, BNC1, SCNN1G, CLIP1, ZNF324B, CEACAM20, DRC7, NPPC, SPAG1, PRRT4, RNF208, ARMC12, C13orf42, ASB1, SLC19A3, CRX, KLHDC1, TMED6, CD1C, AANAT, ADAMTSL2, JSRP1, FAM3D, A1CF,
KCNF1, KLK11, PNMA6F, TBPL2, PRR35, LVRN, AQP6, PRM1, ZCCHC12, CD52, GJA4, CRYGA, TGM3, SLC28A1, HTR3E, CIMAP2, GATA4, S100PBP, TNMD, FAM221B, SLC46A2, CENPK, UVSSA, MRPL11, TUBAL3,
SH2D6, NKAP, SYPL2, LIPA, FUT2, PRSS53, SHISAL1, SCGN, ANGEL2, SDSL, FAM228B, DCT, CREB1, ARAP2, LIAS, TMEM184A, IARS1, MCU, DNASE1L2, FAM186B, CEACAM21, HSBP1L1, ZNF835, BRICD5, SMPD3,
PITX3, RNF14, TAF9B, SMAD9, RIIAD1, TTLL2
